Organism: Homo sapiens
Source: Harmonizome dataset Carcinogenome Chemical Perturbation Carcinogenicity Signatures
Set type: small molecule perturbation
Association: gene-small molecule perturbation associations by differential expression of gene following small molecule perturbation
Measurement: gene expression by L1000 assay

Increased expression (24):
HBA1, UBQLN2, CCL2, MAST2, SLC37A4, HBB, ABCF1, ZNF586, GPER1, RTN2, IGHMBP2, TBC1D31, MFHAS1, RAI14, TPBG, ELOVL2, PCDHB11, IVNS1ABP, CLCC1, ADA, SERPINE1, NUP155, HMGA2, PHKA1

Decreased expression (38):
TXNDC9, ANXA2, FASTKD5, TRAPPC3, COG7, CYCS, STXBP2, BASP1, WASHC4, MSMO1, GADD45B, COX6A1, ILK, CHIC2, RFC2, TUBA4A, CIAPIN1, PPP4C, SDF2, ELF3, IRAK4, COMMD9, COX5B, ZNF394, DNAJC7,
NT5C2, ADRB2, RALGDS, ZNF629, SCNN1B, LOC102724594, TUBA3C, ZNF430, UQCRH, CD81, MRPS15, RAP1B, RBM48

Gene set: CRCGN017_MCF10A.TP53.M_24H:B17
flutamide 33.33 um perturbation at 24 h in MCF10A.TP53.M (Carcinogenome)
